Organism: Homo sapiens
Source: Enrichr library LINCS L1000 Chem Pert Consensus Sigs
Set type: genes differentially expressed after treatment with a drug or compound
Resource: https://maayanlab.cloud/sigcom-lincs/#/Download

Up-regulated or higher (249):
ABCA8, ACAT2, ACKR1, ACSL3, ACTA2, ACTG2, ADCY2, ADH1B, ADIPOQ, ADORA2B, AEBP1, AFF1, AGR2, ALDH1A3, AMIGO2, ANXA1, AP2B1, APOD, ARHGAP15, ARHGEF6, ARMCX6, ASCL1, BARD1, BCAT1, BRINP3,
BTK, CAD, CCL19, CCL21, CCNB1, CD248, CD302, CD36, CD4, CD55, CD99, CDC20, CDH1, CDK6, CFD, CHEK1, CHST7, CILP, CLDN5, CLIC3, CLTB, CNPY3, CNR1, COL14A1, COL16A1,
COL3A1, COL5A2, COL6A1, COMP, CRELD2, CRISPLD2, CSRP1, CTNND2, CTSK, CXCL5, CYP1A1, CYP1B1, CYP51A1, DALRD3, DCPS, DHRS2, DKK1, DPYD, DPYSL2, DPYSL3, DROSHA, DSP, E2F2, EFEMP1, ELK3,
ELN, EMP1, ENC1, ENOPH1, EPCAM, FABP4, FABP5, FBN1, FCGBP, FDPS, FEZ2, FKBP11, FTSJ1, G0S2, G3BP1, GABRP, GALNT2, GFAP, GFPT2, GGT5, GIMAP6, GNAS, GOLGA8A, GOLGA8H, GPRC5A,
GRIK2, GRWD1, GSPT2, GTF3A, HAS2, HMGA1, HMGCS1, HOMER1, HOPX, HSPA8, IGFBP4, IKZF1, IL27RA, IMPDH2, INHBB, INPP4B, IRS2, ISLR, ITGAV, ITGBL1, ITM2A, JAM2, KCNJ16, KCNN4, KRT14,
KRT18, KRT19, KRT7, KRT8, LAMA2, LGALS4, LHFPL6, LIPG, LMO4, LPIN1, LPL, LTBP2, MAGEA1, MAGEA10, MAGEA12, MAGEA3, MAGEA6, MAST2, METRN, MGP, MLPH, MMP16, MMP19, MRE11, MT1E,
MT1G, MT1H, MT1HL1, MT1X, MT2A, MUC13, MXRA5, MYBPC1, MYH11, MYL12B, NCAM2, NID2, NLGN4X, NOTCH3, NR2F1, NUP85, OLFML2B, PBX3, PCOLCE, PDE4DIP, PDGFRA, PDGFRL, PDIA3, PEG10, PEG3,
PEMT, PHYH, PIP, PKIA, PLIN1, PLS3, PMP22, POSTN, PPARG, PPIB, PPP1R14B, PPT1, PRDX4, PTX3, RAB25, RARRES1, RGS16, RIOX2, ROBO1, S100A10, S100A11, S100A2, SATB1, SCGB2A2, SEMA3C,
SEMA5A, SERPINF1, SESN1, SFRP4, SGCE, SLC12A2, SLC16A5, SLC20A1, SLC25A15, SLC43A3, SLC5A6, SLIT3, SMYD2, SORL1, SOS2, SOX10, SPARC, SPINK1, SQLE, SQSTM1, SRPX, SSX1, STEAP3, SYNM, TAGLN,
TBCD, TES, TG, TGFB3, THBS2, THBS4, TIMP4, TLR4, TLR5, TM4SF1, TMEM100, TOB1, TPD52, TRIM29, TSHR, TSPAN8, TYRP1, UAP1, UBE2E3, UCK2, YBX1, ZCCHC24, ZNF331, ZNF586

Down-regulated or lower (244):
A1CF, ABCB1, ABCC4, ABCC5, ACSM3, ADH5, ADM, AGT, AIM2, AKAP7, ALDH1A1, ALDH1A2, ALDH8A1, ALOX5, AMOTL2, APOM, AQP3, ARPP19, ASRGL1, ATP10D, ATP6V1D, B3GNT2, BBOX1, BDNF, BEX4,
BNC2, BSG, C4BPA, CA12, CA2, CALML4, CAMK1, CASP2, CD200, CDC34, CDH16, CDKN1C, CDS1, CFB, CIT, CITED2, CKB, CLIC4, COBLL1, COL4A3, COL4A5, COQ10B, CORO1C, COXFA4L2, CPB1,
CRIP2, CRYM, CUX1, CXCL10, CXCL11, CXCL14, CYBB, CYFIP2, DIXDC1, DLD, DMTN, DNAJA3, DNAJB9, EHHADH, EIF2S3, EIF5A, ELP1, EMX2, ENPEP, ENPP2, ESR1, EXT1, FAM13B, FARP1, FBXL5,
FCN1, FGF13, FGFR2, FGFR3, FGL2, FKBP1B, FLRT3, FMO5, FOLR1, FOSB, FXYD2, FZD5, FZD7, GATM, GBA3, GBP1, GIPC2, GJA1, GMCL1, GPC4, GRB14, GRIA2, GSTA1, HAVCR1, HBB,
HBD, HGD, HOOK1, HOXB2, HPN, HSD17B6, HSPA1A, HSPA4, HYAL1, IDO1, IGFBP2, ITGA6, ITGA8, IVNS1ABP, KAZN, KCNJ15, KCNK3, LGALS2, LPP, LRIG1, LRP2, LST1, LTF, MAN2A1, MAP7,
MELK, MGLL, MNDA, MRPL42, MSRB1, NEO1, NETO2, NNMT, NPY, NPY1R, NRCAM, NRGN, NRIP3, NUP58, OSBPL10, P3H2, PBXIP1, PCK1, PCYOX1, PDE2A, PDE9A, PDP1, PDZK1, PDZK1IP1, PFKFB3,
PGAM1, PHACTR2, PLAGL1, PLEKHA1, PLEKHA5, PLOD2, PLPP3, PLXNA2, PLXNB1, PMM1, PPP1R3C, PPP2R3A, PRAME, PRG2, PRUNE2, PSMD6, PTGER3, PTH2R, PTP4A1, PXMP2, QPCT, RAB31, RAB32, RAB38, RAPGEF5,
RASGRP1, RBP1, REEP1, RETREG1, RGCC, RGS2, RIDA, RNF167, RUFY3, S100A12, S100A8, S100A9, SCGB2A1, SELENBP1, SERPINA1, SERPINB9, SERPINI1, SEZ6L2, SH3BGRL, SIAH2, SLC16A1, SLC17A3, SLC1A1, SLC22A5, SLC27A2,
SLC30A1, SLC37A4, SLC38A1, SLC3A1, SLC44A4, SLC47A1, SLC4A4, SLC6A8, SOD2, SORBS2, SOSTDC1, SOX17, SPINK2, SPOCK1, SPON1, SRC, SSX2IP, STK17A, STOM, SULT1C2, TBC1D9, TBX2, TFEC, TLR3, TMEM131,
TMEM158, TMEM47, TMSB15A, TNFAIP8, TNFSF10, TPD52L1, TRAF5, TSC22D2, TXNDC9, UBXN7, UGT2A3, UGT2B28, VCAM1, WDR47, WFDC2, WNT5A, WT1, YPEL5, ZNF652

Gene set: KUC103893N
